LJP006 SKBR3 24H-PI-103-10
Homo sapiens, Enrichr library LINCS L1000 Chem Pert

Set type: genes differentially expressed after treatment with a drug or compound
Resource: https://clue.io/

Up-regulated or higher (140):
PRSS8, RPS27L, CBLB, NPIPB3, RPL36, LINC00342, LXN, EIF4B, EIF2S3, SCNN1A, TMEM63A, TTC17, COBL, CCNG2, ZC2HC1A, DEPTOR, SLC16A6, PPFIBP2, RAB9A, LAMP2, GCC2, GLRX, DCLK1, ESR1, SPDEF,
MLPH, GDF15, RNASET2, MXI1, SLC12A2, CIRBP, PTX3, EIF3D, FOXO3, DNAJC12, SLC31A2, MYOF, ANXA11, TNNT1, EIF3L, POLD4, ITPR3, SLC67A1, IRS2, TFF1, PALLD, HNRNPA1, CPD, GSN, SCGB2A1,
MAP7, KLK11, AHNAK, DUSP4, CAPN3, FOXO4, PLEKHA5, CDK7, OGT, H1-0, CEACAM5, AGR2, PAPSS2, MAGED2, SECISBP2L, CDKN1B, IFITM1, HSD17B11, SERINC5, RANBP2, TSPAN4, SULT1A1, NBR1, MTUS1, SIDT2,
CLDN4, IRS1, FXR1, S100P, MME, SAT1, GRB7, MTSS1, TFF3, CDC42BPA, H2BC5, PELI2, GALNT12, RTN2, DSG2, HBP1, DLK1, RAP1GAP2, N4BP2L2, HEBP1, TRIM2, KLHL24, CMAHP, CREBL2, LOC100272216,
CST1, CEACAM6, MAFF, ATP9A, CD55, EEF2, H2AC6, ZNF277, RCBTB2, CRIP1, RGS10, ERBB3, BNIP3L, ABCG1, RPL14, PRKCH, NCK2, PNRC1, RAP1GAP, CTSL, ST6GALNAC2, MZF1, MUC5B, LEFTY1, GALNT7,
ELAPOR1, MYO1D, RIOK3, ABCA1, KLHDC2, SNHG32, POLR1D, ANKRD36B, REEP5, ELF3, CD46, TMPRSS4, NCF2, MVP, IGBP1

Down-regulated or lower (113):
ADH1B ANP32E ATAD2 BIRC5 BMP2 C3 CALR CCL2 CCNA2 CCND2 CCNF CCR2 CDC25A CDC42 CDC7 CDCA3 CDK1 CDKN3 CENPA CHORDC1 CKS1B CRELD2 CRIM1 CTPS1 CXCL13
CXCL9 CYCS DCK DHCR7 DNAJA1 DTX4 EBP EIF4E ELOVL6 FADS2 FASN FEN1 FGFR3 GAL GNAS GPX3 HACD3 HAT1 HLA-DQA1 HLA-DQB1 HMGCS1 HSPA1A HSPH1 ID1 IGHD
IGHM IGKC IGLV2-23 IRF8 JCHAIN KANK1 KIF20A KPNA2 KRT5 KRT6B LAMP3 LIMCH1 LMO3 LPL MCM10 MCM4 MELK MGP MLEC MSMO1 MYBL1 MYBL2 MYCBP NETO2 NME1
NPTX2 PARP2 PBK PCCB PCOLCE2 PDE8B PLK1 PLOD2 PNP POSTN PPIC PPP1R3C RCAN2 RGCC RRM2 S100A2 S100A7 SCD SCRG1 SDF2L1 SLC7A5 SLIT2 SRM STMN1 TCL1A
TES TGFB1 TMEM45A TMEM97 TPSAB1 TPX2 TRIP13 TSPYL5 TUBA4A TUBG1 UBE2S UCHL1 ZWINT
